Gene list: MRS-1754
Species: Homo sapiens
Database: Enrichr library LINCS L1000 Chem Pert Consensus Sigs
Set type: genes differentially expressed after treatment with a drug or compound
Resource: https://maayanlab.cloud/sigcom-lincs/#/Download

Up-regulated or higher (248):
GATM KLK6 PPARG PPP2R3C TRPM4 CFD EEF1A2 SNAI2 SLURP1 TIAM1 KLK8 PDLIM2 UGT2B28 ZBTB18 ARHGAP6 LACTB2 HGF GLUD2 RHCG CCL2 CCN1 DEFB4A ARHGAP29 ATF3 GAS1
ARHGDIB SERPINB9 DDX3Y IFI16 HOXC6 EIF1AY OGDHL TCEAL9 SPRR2B SRPX MATN2 DLG5 MMD RBM34 TMEM87A ANXA5 OPHN1 NETO2 IFI44 SPOP SERPINB2 LPXN NT5C2 RRP8 KLK13
LSM5 ZNF652 IFI44L NES GGCT LPL DEFB1 TRIM2 CST6 EREG PCOLCE CBR4 CRABP1 CEP57 FMO2 MAFB FABP4 DSG3 PTN UGT2B15 CDKN1B DUSP7 AHNAK2 TMPRSS11D TUBB2A
BEX3 LY6D GPX3 ZDHHC6 SPRR1A SPON2 MIA YWHAE FST EMP1 GNG12 SASH1 DEGS1 SLC19A2 SDC2 MAGEA1 SERPINA3 SPRR3 DUOX2 SORD ASAP1 ALDH1A3 FGB SPRR1B ALDH5A1
FABP5 TPSB2 YWHAB SMS PMEPA1 TMEM100 CALML5 BIRC3 ID1 FUBP1 PI3 ADGRG6 ANXA1 ZNF185 CD3D BLNK TPSAB1 MAGEA3 CSGALNACT1 SUCLG2 MTUS1 NFKBIB TNFAIP8 S100A11 CD36
RPS4Y1 ARHGEF40 GLUD1 PHOX2B EIF5A PLAC8 GRB7 CXCL14 IKBKE IFIT5 LY6E TMPRSS11E CRCT1 CRYBG1 WSB2 ADIRF SLC16A5 CITED2 IGFBP1 PIP4K2B COPS5 WLS HERC6 PCGF2 CYP2C18
CPS1 COL6A2 ATG3 ASS1 COL6A1 PTK6 ARPP19 PXMP2 CAV2 DDX60 CRABP2 PDE9A CRNN RGS5 VNN1 PLAAT3 S100A10 EPHX3 CD9 EMP2 SERPINB4 PCSK5 CD99 ATP6V1D ZBTB20
EMP3 SLC35G2 PRKCA RBP4 BST2 PDZK1IP1 SPINK5 RIOX2 STAT6 DGAT1 APOH ENAH HNRNPA0 GNG11 EPB41L1 PID1 MAB21L1 ELK3 ZNF32 PIM1 TM4SF1 EVI2A GSTO1 CAPZA1 HIGD1A
ADRB2 APCS RIN2 SFRP1 SERPINB3 MXRA8 MTF2 AMOTL2 BMPR1A DOCK10 SHLD2 CAV1 LGALS3 FASTKD3 KDM5D CBFB IVL AHNAK HNRNPH1 RBX1 PALLD NTS HSPB8 KLK7 LUC7L3
TBX3 IFIT1 RBM26 QDPR SLC75A1 BAHCC1 AADAC KLK10 FCHO1 PDGFA PDLIM4 APOB APOA2 BMP2 NUTF2 KLHL21 VPS28 ARPC3 MT1E DUSP6 KRT16 SRSF1 ECHDC3

Down-regulated or lower (243):
DST, LAPTM5, FTH1, TFF3, RELA, HOXB2, MAMLD1, PROM1, CSRP1, JMJD6, THBS1, KLF5, ZNF331, SPATS2, S100A8, HLA-DQB1, GOLIM4, ALDH1A1, LGR5, GATA6, HERPUD1, ABCC10, RHOB, TMEM131, GPI,
CD177, SCGB2A1, IFITM1, C5AR1, GPATCH8, LRP4, IFI30, PDIA6, TCEA2, SUSD6, MYO1D, INHBA, PSMD2, HDLBP, KIT, HMOX1, B4GALT1, KDM5A, VEGFC, FOSL2, ELANE, SEL1L3, SPRED2, ACTN1, LTBP2,
SIK1, SPRY1, UVRAG, TSPYL5, ATP2A3, TSEN34, MLLT3, PFKFB3, VWA8, NUAK1, ROCK2, CD74, ITGAM, FOXA2, ST3GAL5, SMC1A, TPD52L2, CD38, STK38L, NEDD9, AMIGO2, LTF, ZNF91, DACT1, HSPA8,
RAB11FIP1, DNAJB9, PIP5K1B, UCP2, ZNF586, BPIFA1, ABHD2, CRELD2, GRN, IGFBP5, SERPINE2, IRF6, ZBTB38, CXCL9, CD14, TSPAN8, PCP4, DSP, HUWE1, KRAS, NEU1, TXNL4B, EIF2AK3, ANKRD12, PLEKHB1,
BASP1, CSNK1D, WIPI1, LSM1, IRS2, AKR1C2, HBD, ZNF468, PKP4, ERBB4, SULF1, ENPP4, ISG20, PDE4D, DEFA4, ASH2L, CEACAM8, BTG2, WDR7, FUCA1, GALNT14, DLD, AXIN1, IRAK1, PIK3R1,
BAZ2B, C3, APOC1, BAG3, PFN2, TOR3A, MICAL2, CCND2, PLXNA2, CDK19, GZMB, AFTPH, NR4A2, TLR4, SERPINH1, DACH1, PKM, PAWR, KRT18, SFRP4, PERP, DDHD2, TES, CLCA1, SPEN,
CAMP, NAMPT, KLHL26, PFKM, STARD7, DDOST, CSTA, SLC12A2, ATP2C2, DEPTOR, HSPA2, CDK2AP2, TREM1, CCDC88A, SLC1A3, TNFRSF21, LAPTM4B, MAP1LC3B, ARHGEF2, MAP7, PPP2R5E, MAGED1, MYH10, CHI3L1, CEACAM1,
SLC15A2, EPCAM, TLK2, DHCR7, SLC7A11, GALNT10, MN1, DDIT3, SH3YL1, ST18, ATP2C1, ENC1, AKR7A2, KDM3A, NBPF10, OVGP1, LGALS8, ODC1, GPX2, EEF2, SLC25A6, TSC22D1, FPR1, YPEL5, STAT1,
XCL1, BPI, RGS2, TXNIP, NXN, PRTN3, CYB5R1, AAMDC, HBEGF, CLDN3, ADA2, DDIT4, FAM117A, SEC14L1, SPINT2, AKR1C3, NUCB2, CEMIP, FCGBP, EIF4G3, TNS3, SLC2A5, GFAP, CA2, VOPP1,
TSPAN13, IFRD1, SCG5, GCLC, TXNDC9, G6PD, FOXO3, NGRN, EIF4G1, AGR2, LUZP1, DTX4, FKBP11, SLC25A14, CYTIP, COG7, AKR1C1, KLF9
